Organism: Homo sapiens
Source: Enrichr library LINCS L1000 Chem Pert
Set type: genes differentially expressed after treatment with a drug or compound
Resource: https://clue.io/

Up-regulated or higher (17):
- TOP2A (DNA topoisomerase II alpha)
- BOP1 (BOP1 ribosomal biogenesis factor)
- GUCY1B2 (guanylate cyclase 1 soluble subunit beta 2 (pseudogene))
- LYRM1 (LYR motif containing 1)
- IL1B (interleukin 1 beta)
- ACO2 (aconitase 2)
- KRT10 (keratin 10)
- CEP97 (centrosomal protein 97)
- GUCY1B1 (guanylate cyclase 1 soluble subunit beta 1)
- HTR5A (5-hydroxytryptamine receptor 5A)
- CIAO3 (cytosolic iron-sulfur assembly component 3)
- ATP2A3 (ATPase sarcoplasmic/endoplasmic reticulum Ca2+ transporting 3)
- APOE (apolipoprotein E)
- BBX (BBX high mobility group box domain containing)
- BNC2 (basonuclin zinc finger protein 2)
- FOLH1 (folate hydrolase 1)
- ANO10 (anoctamin 10)

Down-regulated or lower (16):
CCND2, DKFZP434A062, DLEC1, DTNB, EI24, GATA3, IL16, IL6ST, NAXD, NFX1, NOTCH1, NR0B1, NR0B2, ODR4, P4HA2, TAFAZZIN

Gene set: CPC011 VCAP 24H-am 404-10.0
